BRD-A34751532_-666_MCF7_6.0_h_10.0_um
Homo sapiens, Harmonizome dataset LINCS L1000 CMAP Signatures of Differentially Expressed Genes for Small Molecules

Set type: small molecule perturbation
Association: gene-small molecule associations by differential expression of gene following small molecule perturbation
Measurement: gene expression by L1000 assay

Increased expression (10):
- MPPED2 (metallophosphoesterase domain containing 2)
- PRKAR2B (protein kinase cAMP-dependent type II regulatory subunit beta)
- 1060P11.3
- PLAT (plasminogen activator, tissue type)
- ARID5B (AT-rich interaction domain 5B)
- LMO2 (LIM domain only 2)
- GRIA2 (glutamate ionotropic receptor AMPA type subunit 2)
- IRS2 (insulin receptor substrate 2)
- SLC7A1 (solute carrier family 7 member 1)
- HERPUD1 (homocysteine inducible ER protein with ubiquitin like domain 1)

Decreased expression (8):
- DLK1 (delta like non-canonical Notch ligand 1)
- FST (follistatin)
- SNX7 (sorting nexin 7)
- KCNK1 (potassium two pore domain channel subfamily K member 1)
- POLG2 (DNA polymerase gamma 2, accessory subunit)
- RND3 (Rho family GTPase 3)
- ETS1 (ETS proto-oncogene 1, transcription factor)
- ENPP1 (ectonucleotide pyrophosphatase/phosphodiesterase 1)
